Organism: Homo sapiens
Source: Harmonizome dataset Tahoe Therapeutics Tahoe 100M Perturbation Atlas
Set type: drug perturbation
Association: gene-drug perturbation associations by differential expression of gene following drug perturbation
Measurement: gene expression by RNA-seq

Increased expression (100):
LMO7, FGFR2, MBNL2, EZR, CEACAM5, PTPRK, FTH1, ANXA1, ATXN1, EMP1, LCN2, FNDC3B, EEPD1, RNF213, GULP1, SPTBN1, HDAC9, DST, LPP, AKAP13, ACTG1, MCU, TJP1, ZSWIM6, PPP1R15A,
AGAP1, POF1B, MYO1E, KLF5, NEDD4L, RAB7A, RUNX1, NDRG1, MACC1, GDA, KLHL29, SYNE2, MYOF, MAML2, P4HB, CLDN4, FRMD5, INTS6, SLC38A2, CATSPERB, MYO5B, EPS8, EGFR, PGK1, PCSK5,
KLF6, RASEF, PMM2, GMDS, COBL, SLCO1B3-SLCO1B7, PDLIM5, SQSTM1, CUX1, ARHGAP32, GCLC, BACE2, NUPR1, CYP3A5, ASPH, EXT1, SIK3, ERN1, EYA2, SP100, CEACAM6, FOXO3, FTL, EFNA5, HSPA8,
TM4SF1, PARP14, SLK, GOLGB1, ERO1A, FNIP1, CD55, GRB10, SEC31A, LAMA4, MARCHF3, JUN, HKDC1, DOCK5, SLTM, SGMS2, RMND5A, FOSB, NFAT5, TBC1D22A, HBP1, EEF2, SULF2, GALNT5, TBC1D8

Decreased expression (100):
- HSP90B1 (heat shock protein 90 beta family member 1)
- CTNNB1 (catenin beta 1)
- HSD17B12 (hydroxysteroid 17-beta dehydrogenase 12)
- ANLN (anillin, actin binding protein)
- PTMA (prothymosin alpha)
- TOP2A (DNA topoisomerase II alpha)
- B2M (beta-2-microglobulin)
- EPCAM (epithelial cell adhesion molecule)
- CEMIP (cell migration inducing hyaluronidase 1)
- ARL6IP1 (ARL6 interacting reticulophagy regulator 1)
- TAF15 (TATA-box binding protein associated factor 15)
- CLTC (clathrin heavy chain)
- XPO1 (exportin 1)
- GAPDH (glyceraldehyde-3-phosphate dehydrogenase)
- RPS2 (ribosomal protein S2)
- GARS1 (glycyl-tRNA synthetase 1)
- ASNS (asparagine synthetase (glutamine-hydrolyzing))
- CD46 (CD46 molecule)
- SCD (stearoyl-CoA desaturase)
- ACSL3 (acyl-CoA synthetase long chain family member 3)
- PDIA3 (protein disulfide isomerase family A member 3)
- DIAPH3 (diaphanous related formin 3)
- MKI67 (marker of proliferation Ki-67)
- PDIA4 (protein disulfide isomerase family A member 4)
- HSP90AB1 (heat shock protein 90 alpha family class B member 1)
- TNFRSF10B (TNF receptor superfamily member 10b)
- AVL9 (AVL9 cell migration associated)
- HYOU1 (hypoxia up-regulated 1)
- SMC4 (structural maintenance of chromosomes 4)
- GPRC5A (G protein-coupled receptor class C group 5 member A)
- ACSS2 (acyl-CoA synthetase short chain family member 2)
- WWC1 (WW and C2 domain containing 1)
- CANX (calnexin)
- P4HA1 (prolyl 4-hydroxylase subunit alpha 1)
- SERPINB1 (serpin family B member 1)
- ESRP1 (epithelial splicing regulatory protein 1)
- KRT18 (keratin 18)
- S100A6 (S100 calcium binding protein A6)
- RPS3 (ribosomal protein S3)
- WSB1 (WD repeat and SOCS box containing 1)
- ACSL1 (acyl-CoA synthetase long chain family member 1)
- PRSS3 (serine protease 3)
- PTPN12 (protein tyrosine phosphatase non-receptor type 12)
- DNAJB11 (DnaJ heat shock protein family (Hsp40) member B11)
- PHIP (PHIP subunit of CUL4-Ring ligase complex)
- TPX2 (TPX2 microtubule nucleation factor)
- PDIA6 (protein disulfide isomerase family A member 6)
- CALM2 (calmodulin 2)
- FDFT1 (farnesyl-diphosphate farnesyltransferase 1)
- PCBP2 (poly(rC) binding protein 2)
- RRBP1 (ribosome binding protein 1)
- H1-0 (H1.0 linker histone)
- STK24 (serine/threonine kinase 24)
- LOC112694756 (uncharaterized LOC112694756)
- S100A9 (S100 calcium binding protein A9)
- PABPC1 (poly(A) binding protein cytoplasmic 1)
- INSIG1 (insulin induced gene 1)
- SEL1L (SEL1L adaptor subunit of SYVN1 ubiquitin ligase)
- ARCN1 (archain 1 coat protein complex I subunit delta)
- TNRC18 (trinucleotide repeat containing 18)
- DLG1 (discs large MAGUK scaffold protein 1)
- KDM3A (lysine demethylase 3A)
- ACTR2 (actin related protein 2)
- MINDY2 (MINDY lysine 48 deubiquitinase 2)
- SET (SET nuclear proto-oncogene)
- BRCA1 (BRCA1 DNA repair associated)
- OGA (O-GlcNAcase)
- EIF4A2 (eukaryotic translation initiation factor 4A2)
- S100A10 (S100 calcium binding protein A10)
- HMGB2 (high mobility group box 2)
- YAP1 (Yes1 associated transcriptional regulator)
- RPS19 (ribosomal protein S19)
- BIRC6 (baculoviral IAP repeat containing 6)
- RAB6A (RAB6A, member RAS oncogene family)
- PREPL (prolyl endopeptidase like)
- RPS25 (ribosomal protein S25)
- TNKS (tankyrase)
- RB1CC1 (RB1 inducible coiled-coil 1)
- CKAP5 (cytoskeleton associated protein 5)
- COG5 (component of oligomeric golgi complex 5)
- ALDOC (aldolase, fructose-bisphosphate C)
- RNF43 (ring finger protein 43)
- GSK3B (glycogen synthase kinase 3 beta)
- NF1 (neurofibromin 1)
- PHC3 (polyhomeotic homolog 3)
- THOC2 (THO complex subunit 2)
- WDR45B (WD repeat domain 45B)
- BCL2L1 (BCL2 like 1)
- AP2B1 (adaptor related protein complex 2 subunit beta 1)
- FDPS (farnesyl diphosphate synthase)
- ZNF292 (zinc finger protein 292)
- EIF1 (eukaryotic translation initiation factor 1)
- SELENOK (selenoprotein K)
- ZFAND3 (zinc finger AN1-type containing 3)
- RPS21 (ribosomal protein S21)
- RPL19 (ribosomal protein L19)
- RPLP1 (ribosomal protein lateral stalk subunit P1)
- LIMA1 (LIM domain and actin binding 1)
- UBR5 (ubiquitin protein ligase E3 component n-recognin 5)
- ZDHHC20 (zDHHC palmitoyltransferase 20)

Gene list: Vemurafenib_KATO III
Vemurafenib perturbation in KATO III cell line (Tahoe Therapeutics)
